Organism: Homo sapiens
Source: Harmonizome dataset Tahoe Therapeutics Tahoe 100M Perturbation Atlas
Set type: drug perturbation
Association: gene-drug perturbation associations by differential expression of gene following drug perturbation
Measurement: gene expression by RNA-seq

Increased expression (100):
- VMP1 (vacuole membrane protein 1)
- ERBB2 (erb-b2 receptor tyrosine kinase 2)
- FTH1 (ferritin heavy chain 1)
- CEMIP (cell migration inducing hyaluronidase 1)
- IGFBP5 (insulin like growth factor binding protein 5)
- ITGA2 (integrin subunit alpha 2)
- OSMR (oncostatin M receptor)
- DOCK5 (dedicator of cytokinesis 5)
- HMGCS1 (3-hydroxy-3-methylglutaryl-CoA synthase 1)
- PHLDB2 (pleckstrin homology like domain family B member 2)
- MYH9 (myosin heavy chain 9)
- CTNND1 (catenin delta 1)
- MUC6 (mucin 6, oligomeric mucus/gel-forming (gene/pseudogene))
- RNF19A (ring finger protein 19A, RBR E3 ubiquitin protein ligase)
- NTN4 (netrin 4)
- GPRC5A (G protein-coupled receptor class C group 5 member A)
- UBE2H (ubiquitin conjugating enzyme E2 H)
- ELOVL5 (ELOVL fatty acid elongase 5)
- CCNL1 (cyclin L1)
- KIAA1217 (KIAA1217)
- RPS6KA3 (ribosomal protein S6 kinase A3)
- BCAS1 (brain enriched myelin associated protein 1)
- PDLIM5 (PDZ and LIM domain 5)
- MDM2 (MDM2 proto-oncogene)
- SERPINB4 (serpin family B member 4)
- ITGB1 (integrin subunit beta 1)
- GSE1 (Gse1 coiled-coil protein)
- MYO1B (myosin IB)
- ACSL3 (acyl-CoA synthetase long chain family member 3)
- NT5C2 (5'-nucleotidase, cytosolic II)
- CAB39 (calcium binding protein 39)
- ELL2 (elongation factor for RNA polymerase II 2)
- SRCIN1 (SRC kinase signaling inhibitor 1)
- MLPH (melanophilin)
- CD55 (CD55 molecule (Cromer blood group))
- ARID5B (AT-rich interaction domain 5B)
- CDH15 (cadherin 15)
- SOS2 (SOS Ras/Rho guanine nucleotide exchange factor 2)
- TENM2 (teneurin transmembrane protein 2)
- LRP1B (LDL receptor related protein 1B)
- STRN3 (striatin 3)
- NPC1 (NPC intracellular cholesterol transporter 1)
- EIF2AK3 (eukaryotic translation initiation factor 2 alpha kinase 3)
- CEMIP2 (cell migration inducing hyaluronidase 2)
- NRIP1 (nuclear receptor interacting protein 1)
- INPP4B (inositol polyphosphate-4-phosphatase type II B)
- TSC22D2 (TSC22 domain family member 2)
- DUSP16 (dual specificity phosphatase 16)
- KAZN (kazrin, periplakin interacting protein)
- EXT1 (exostosin glycosyltransferase 1)
- PMEPA1 (prostate transmembrane protein, androgen induced 1)
- SETX (senataxin)
- TP53INP2 (tumor protein p53 inducible nuclear protein 2)
- S100A8 (S100 calcium binding protein A8)
- GPCPD1 (glycerophosphocholine phosphodiesterase 1)
- TOM1L1 (target of myb1 like 1 membrane trafficking protein)
- GSK3B (glycogen synthase kinase 3 beta)
- TPM1 (tropomyosin 1)
- ADAM9 (ADAM metallopeptidase domain 9)
- NR4A1 (nuclear receptor subfamily 4 group A member 1)
- NRCAM (neuronal cell adhesion molecule)
- ELF3 (E74 like ETS transcription factor 3)
- AGFG1 (ArfGAP with FG repeats 1)
- AREG (amphiregulin)
- SRSF5 (serine and arginine rich splicing factor 5)
- SERPINB3 (serpin family B member 3)
- VAV3 (vav guanine nucleotide exchange factor 3)
- WWOX (WW domain containing oxidoreductase)
- PSME4 (proteasome activator subunit 4)
- ALDH3B2 (aldehyde dehydrogenase 3 family member B2)
- PPP4R1 (protein phosphatase 4 regulatory subunit 1)
- BAIAP2L1 (BAR/IMD domain containing adaptor protein 2 like 1)
- GLCCI1 (glucocorticoid induced 1)
- RB1CC1 (RB1 inducible coiled-coil 1)
- SFPQ (splicing factor proline and glutamine rich)
- VCL (vinculin)
- ZFAND3 (zinc finger AN1-type containing 3)
- EPAS1 (endothelial PAS domain protein 1)
- KCNK1 (potassium two pore domain channel subfamily K member 1)
- TMSB4X (thymosin beta 4 X-linked)
- AKAP13 (A-kinase anchoring protein 13)
- ANKRD36C (ankyrin repeat domain 36C)
- CFB (complement factor B)
- PAWR (pro-apoptotic WT1 regulator)
- ZFAND6 (zinc finger AN1-type containing 6)
- STK17A (serine/threonine kinase 17a)
- FNDC3A (fibronectin type III domain containing 3A)
- BCL2L1 (BCL2 like 1)
- UBAP1 (ubiquitin associated protein 1)
- MED13L (mediator complex subunit 13L)
- SLC7A2 (solute carrier family 7 member 2)
- ANKRD30A (ankyrin repeat domain 30A)
- S100A7 (S100 calcium binding protein A7)
- COPA (coat protein complex I subunit alpha)
- STAT3 (signal transducer and activator of transcription 3)
- PDCD4 (programmed cell death 4)
- RPS18 (ribosomal protein S18)
- INSR (insulin receptor)
- BICDL1 (BICD family like cargo adaptor 1)
- LOXL2 (lysyl oxidase like 2)

Decreased expression (100):
RPL23 RPL19 ZMYND8 GAPDH NDRG1 ACTG1 AGAP1 HSP90AA1 YWHAB TMEM123 INTS6 ENO1 FBXL20 GRB10 DTNA SYNE2 PTMA LASP1 NCOA3 PARP14 ASPH SCD RPL35A IFI6 CDK12
HNRNPA2B1 HSPA5 PPP6R3 TRIO SBF2 DENND1A LDHA PRRC2B SP100 ZBTB20 ANKRD12 TPT1 STAU1 UBE2E2 LARGE1 RPS8 HNRNPU HSPD1 RPL37A ARID4B NUFIP2 MBNL2 SMC4 TMSB10 RPS3
RTN3 STAT1 PGK1 LUC7L3 ANKHD1 ZNF292 RPL12 CATSPERB VAPB GBE1 MBD4 RAD51B ASCC3 KDM5B LOC112694756 EIF2AK2 P4HA1 MLLT6 TUBA1B BBX ZSWIM6 PARD3 PKM HSP90B1 RPS24
PRR11 CSE1L PLSCR2 ANLN FAM13A EIF1 GMDS LRRFIP1 PRELID2 THSD4 DYNC1H1 DEK PSMB3 WSB1 CLTC GNAS UNC13B LMNA SLFN5 CCNY CCND1 RPL34 RPS6 CHCHD2 DSTN

Gene set: Methyl aminolevulinate (hydrochloride)_BT-474
Methyl aminolevulinate (hydrochloride) perturbation in BT-474 cell line (Tahoe Therapeutics)
